Organism: Homo sapiens
Source: CytoSig, expression response to cytokine treatment

Most responsive genes, best first:
Up: IRF1, GBP2, IFIT3, STAT1, IFIT2, LAP3, TAP2, PSMB8, STAT2, PSMB10, VAMP5, NMI, PLSCR1, IFIT5, C1S, DDX58, RNF19B, TRAFD1, IRF9, PARP12, ERAP2, MSRB1, RIPK2, IRF7, LGALS3BP, BTN3A2, PML, IFITM3, IFI6, BTN3A1, SLC25A28, TAPBPL, HLA-F, CASP4, CASP7, C1R, DRAM1, RBCK1, ZC3HAV1, ADAR, KLF4, TNFAIP2, SOCS3, EIF2AK2, ZFP36, NAMPT, MUC1, VPS9D1, CALCOCO2, DYNLT1, PPA1, CD47, BAK1, B4GALT5, RNF114, CTSO, IRF2, TDRD7, OGFR, PSMA4, TRIM26, MYD88, GADD45B, TAPBP, MCL1, ZNF267, MT2A, SAT1, MVP, IL18BP, PDP1, BAZ1A, DUSP5, VCPIP1, CNDP2, PANX1, B2M, LY6E, RALB, SCYL3, PROCR, DNAJA1, NUCB1, PIM1, MTHFD2, RFX5, FAM111A, C21orf91, DDX23, SUSD6, SAMHD1, RALA, ARNTL2, LONRF1, STOM, GOLM1, PSMA2, HEG1, SCML1, TOP1, C1RL, PSMA3, STX17, SLC12A7, RNF115, EDEM2, CSRNP2, CDKN1A, SMCHD1, LYN, GTF2B, RELA, RNF24, NAPA, GUK1, RIPK1, WDR25, PUS3, IFNAR2, DENND5A, RCN1, SERPINB1, GCLM, TRIM5, CIR1, ELF4, PTGS2, GTPBP1, KDSR, ZNF672, TRIM14, TNFAIP3, BAZ2A, MAFF, MAX, KLF6, GLRX, SNTB2, POMP, CSF1, N4BP2L1, KDM7A, ARID5B, TMEM62, OTUD4, BTN2A2, CD2AP, POLR3D, MORC3, LIPT1, DPYD, BCAR3, STK3, DCP1A, ACP2, SEPHS2, NUBP1, SLC50A1, SOS1, CMAHP, JUNB, RPS6KC1, LMTK2, PRDM1, IL6ST, TRIB2, VPS54, ETHE1, NDST2, C12orf4, CHMP5, NDUFA9, ATP6V1B2, DENND4A, TMSB10, BLVRA, GNA13, DECR1, CASP8, STAT5A, CEP162, NSMCE4A, TICAM1, ARF3, AIDA, HNRNPF, TIA1, FBXO7, THEMIS2, RMDN3, AGPAT3, APOBEC3C, PTPN2, TMUB2, COQ10B, GRINA, LINS1, N4BP1, TANK, ARHGAP17, RERE, STX12, ANKFY1, ZNF200, ACTR6, SCARB2, MYCBP2, SCPEP1, RBM7, EZH2, RAB27A, TBK1, SETX, NPC1, IGF2R, TMX1, HDAC4, CTSL, TMEM126B, BACH1, HK1, DNAJC1, CUL2, STOML1, RAB8B, TNFAIP8, TMEM208, USP6NL, DYRK4, LMF2, CDC42EP4, RB1, GADD45G, KDM6A, SZRD1, MRAS, PARP8, NFE2L2, CTDSP2, XPO6, PSMB2, ERLIN1, NECAP2, DYNC1H1, DHTKD1, SASH1, PVR, NFKB1, GGCX, DNAJA2, EXOC2, C1GALT1, PLAGL2, FOSL1, MAT2B, BLZF1, KLF10, RBMS1
Down: NT5DC2, AKR1C3, ATP2B4, DEXI, UBE4B, HILPDA, FAM216A, PCYOX1, CLN8, FSCN1, APPL2, MAPKAPK5-AS1, CXCR4, OPN3, UBL3, PALLD, SOX4, SWAP70, HMGCR, TMEM168, OAT, TMCO3, CD9, RGS2, ADORA2B, DDIT4, ARHGDIB, ERMP1, TBC1D8, IMPA2, KLHL24, TNFRSF10D, AKR7A2, ZNF395, ITGB5, GALNT11, JADE1, EIF4B, VAT1, NQO1, GRAMD4, FYN, SLC29A1, SLC7A11, DCBLD2, CBX1, ADI1, PON2, NISCH, CEP68, HADH, DSTN, ASB13, FAH, EPAS1, SLC4A7, MMD, PGM1, DDX46, RBM4B, SAC3D1, ITPKB, ITGAV, CTNNAL1, IER3, GGA2, ATP2B1, GBE1, TOB1, TBC1D4, MLLT11, SNRNP25, NMT2, TPCN1, RPL15, ITGAE, SQLE, ASB1, RITA1, GSTM3, MOSPD1, ALDH9A1, PHF10, GADD45A, CTDSPL, BCKDHB, ABHD6, ABCD3, TCFL5, SLC16A5, HNRNPA0, CYB5R1, GALNT1, PKD2, IMPDH2, MOAP1, KIAA0232, RAB40B, ID3, ENOSF1, BZW2, EVI5, MAGEH1, WWP1, MCM6, RRS1, TMEM106C, METTL7A, MRPL34, PLTP, SETD6, PIK3CB, BLMH, TCEAL4, HACD3, ANKRD28, SF3A3, POLR1C, ZNF589, ABHD4, CCDC88A, ODC1, RASSF2, IVNS1ABP, CYP27A1, THYN1, SUN2, ZHX3, TKT, MTMR2, TRAK1, TTLL12, CHKA, PAPSS2, JARID2, CALU, HBEGF, CHPT1, NAE1, KLHDC3, MAP3K4, GOLIM4, MCCC1, FAM168B, COQ3, PRRC1, PBX3, GEMIN4, RSAD1, DNAAF2, OSBPL8, STK39, POMT1, EBP, GPSM2, SMS, ABHD10, CASP6, PTPN11, SGSM2, TSPAN13, TMEM14B, ANP32A, DEF8, C12orf29, KANK2, DHCR24, GPR137B, CHST7, YLPM1, XYLT1, WDR6, MGAT4B, CREB3L2, RPA1, ALCAM, GPAA1, BCS1L, SAMM50, FDFT1, ALDH1B1, MMS19, PXMP2, APPL1, ZNF428, SEPHS1, NDRG3, HMGB3, FOXO1, MTSS1, RBBP7, BTBD7, NUSAP1, ALDH3A2, CD58, ZNF248, SRSF8, GLT8D1, HSDL2, FRMD4A, RGL2, MYH10, ATRN, ACTL6A, GSTA4, SRSF6, TRAM2, MAP4K4, CDC20, FH, WSB2, MCOLN1, SMYD3, CD99, ZNF529, PHLPP1, CYBRD1, PREPL, BAZ2B, PNN, ITSN1, PCMTD2, MLEC, HACD1, GPX4, TRAK2, NNT, ATP6V0E2, MPHOSPH9, TPST2, FJX1, GID8, GLRX5, APMAP, TRIM32, NLRX1, SPDL1, PRKAA1, CSE1L, ANAPC15, PSD3, ADAM9

Cytokine: IFNG